CRCGN014_HEPG2_24H:L06
Homo sapiens, Harmonizome dataset Carcinogenome Chemical Perturbation Carcinogenicity Signatures

UnTrt perturbation at 24 h in HEPG2 (Carcinogenome)

Set type: small molecule perturbation
Association: gene-small molecule perturbation associations by differential expression of gene following small molecule perturbation
Measurement: gene expression by L1000 assay

Increased expression (13):
CIAO3, NUDT9, BPHL, EPHA3, DYRK3, LAGE3, NOSIP, LPAR2, PHKG2, CBR3, CHN1, BAX, MKNK1

Decreased expression (17):
- CCNB2 (cyclin B2)
- ST6GALNAC2 (ST6 N-acetylgalactosaminide alpha-2,6-sialyltransferase 2)
- ZNF586 (zinc finger protein 586)
- CD320 (CD320 molecule)
- SLC35F2 (solute carrier family 35 member F2)
- HERPUD1 (homocysteine inducible ER protein with ubiquitin like domain 1)
- FAIM (Fas apoptotic inhibitory molecule)
- HMGCS1 (3-hydroxy-3-methylglutaryl-CoA synthase 1)
- RALA (RAS like proto-oncogene A)
- MRPS2 (mitochondrial ribosomal protein S2)
- EIF5 (eukaryotic translation initiation factor 5)
- MAPK13 (mitogen-activated protein kinase 13)
- SNX11 (sorting nexin 11)
- ARID5B (AT-rich interaction domain 5B)
- TLCD3A (TLC domain containing 3A)
- HLA-DMA (major histocompatibility complex, class II, DM alpha)
- PPP2R3C (protein phosphatase 2 regulatory subunit B''gamma)
